Organism: Homo sapiens
Source: Enrichr library LINCS L1000 Chem Pert
Set type: genes differentially expressed after treatment with a drug or compound
Resource: https://clue.io/

Up-regulated or higher (66):
- ABCA5 (ATP binding cassette subfamily A member 5)
- ABO (ABO, alpha 1-3-N-acetylgalactosaminyltransferase and alpha 1-3-galactosyltransferase)
- ACSL1 (acyl-CoA synthetase long chain family member 1)
- ACTL7A (actin like 7A)
- AICDA (activation induced cytidine deaminase)
- ARHGAP11A (Rho GTPase activating protein 11A)
- ARID1A (AT-rich interaction domain 1A)
- ASAP3 (ArfGAP with SH3 domain, ankyrin repeat and PH domain 3)
- ASCL1 (achaete-scute family bHLH transcription factor 1)
- ATP6V0E1 (ATPase H+ transporting V0 subunit e1)
- ATP6V0E2 (ATPase H+ transporting V0 subunit e2)
- ATP8A1 (ATPase phospholipid transporting 8A1)
- BET1 (Bet1 golgi vesicular membrane trafficking protein)
- C11orf71 (chromosome 11 open reading frame 71)
- CALU (calumenin)
- CASP6 (caspase 6)
- CAV2 (caveolin 2)
- CCNH (cyclin H)
- CD4 (CD4 molecule)
- CDC42BPA (CDC42 binding protein kinase alpha)
- COMT (catechol-O-methyltransferase)
- CRADD (CARD and death domain containing adaptor protein)
- CREB1 (cAMP responsive element binding protein 1)
- CREM (cAMP responsive element modulator)
- CYP2A7P1 (cytochrome P450 family 2 subfamily A member 7 pseudogene 1)
- DHRS12 (dehydrogenase/reductase 12)
- DTX2 (deltex E3 ubiquitin ligase 2)
- EBNA1BP2 (EBNA1 binding protein 2)
- EHD3 (EH domain containing 3)
- ELP4 (elongator acetyltransferase complex subunit 4)
- FERMT2 (FERM domain containing kindlin 2)
- FRS2 (fibroblast growth factor receptor substrate 2)
- FUBP1 (far upstream element binding protein 1)
- GAL (galanin and GMAP prepropeptide)
- GTF3C1 (general transcription factor IIIC subunit 1)
- GUF1 (GTP binding elongation factor GUF1)
- HNRNPDL (heterogeneous nuclear ribonucleoprotein D like)
- HSPA1L (heat shock protein family A (Hsp70) member 1 like)
- ICAM3 (intercellular adhesion molecule 3)
- ICOS (inducible T cell costimulator)
- ID4 (inhibitor of DNA binding 4)
- IFNGR1 (interferon gamma receptor 1)
- ITGB4 (integrin subunit beta 4)
- ITGB5 (integrin subunit beta 5)
- ITGB6 (integrin subunit beta 6)
- ITIH4 (inter-alpha-trypsin inhibitor heavy chain 4)
- KIAA0753 (KIAA0753)
- KIF20A (kinesin family member 20A)
- MISP (mitotic spindle positioning)
- NIPSNAP1 (nipsnap homolog 1)
- NPTN (neuroplastin)
- NRG1 (neuregulin 1)
- PEX5L (peroxisomal biogenesis factor 5 like)
- POU5F1P4 (POU class 5 homeobox 1 pseudogene 4)
- PPIA (peptidylprolyl isomerase A)
- PRCP (prolylcarboxypeptidase)
- PRKAR1A (protein kinase cAMP-dependent type I regulatory subunit alpha)
- PRKAR1B (protein kinase cAMP-dependent type I regulatory subunit beta)
- PRRG2 (proline rich and Gla domain 2)
- PTPRO (protein tyrosine phosphatase receptor type O)
- RIT1 (Ras like without CAAX 1)
- SLC5A6 (solute carrier family 5 member 6)
- STK10 (serine/threonine kinase 10)
- TATDN2 (TatD DNase domain containing 2)
- USP14 (ubiquitin specific peptidase 14)
- ZNF473 (zinc finger protein 473)

Down-regulated or lower (169):
AAGAB AAK1 ACOT13 ACTB ADAM3A ADAM5 ADGRE3 ADH5 ADRA1A ALAD ALOX12 ALOX12B AMD1 AMH ANGPT2 ANKHD1 ANKLE2 ANKRD12 ANKRD36BP2 ANXA2 ARAP3 ARHGAP26 ARHGDIB ARL1 ARMC8
ARSB ASB4 ASB8 ASB9 ASS1 ASTN1 ASXL2 ATG12 ATOX1 ATP2A3 ATP6V1D ATP8B2 ATP9A ATXN10 AURKA BABAM2 BCKDHB BCL6 BTBD7 BTD BTN3A1 C22orf31 C2CD2 C8orf44 CAPZA2
CASKIN2 CASP2 CCL13 CD47 CD7 CD84 CD86 CDC16 CDC27 CDH18 CDK10 CDK2 CDKL5 CENPA CEP135 CEP57 CES3 CETN3 CETP CHST3 CIAO3 CILP CLN3 COL5A1 COX7C
CXCL1 CYP2D6 DAXX DBP DCAKD DECR2 DEGS1 DFFB DLX4 DNAH3 DNAJC9 DNASE1L1 DUSP3 ECEL1 EED EHBP1 EID1 EIF4EBP1 EPS8L1 EPS8L2 ERAL1 EXOC2 FAM149B1 FAM86B1 FERMT2
FGF18 FGFR2 FIRRM FOLH1 FRAT1 FRAT2 FXYD3 GABPB1 GABRG2 GALNT2 GAP43 GAS2 GAS7 GDF2 GFI1B GK GMIP GNAS GNB3 GPR25 GPX7 GRK3 GTF2A1 GUCA2B GUCY1A2
H2AC8 H2BC5 HAMP HNRNPC HNRNPH2 HROB IGF2R IGFALS IMPG1 JMJD6 JMJD7 KIFBP LAGE3 LST1 MAPK13 MBTPS1 MPZL1 MRM2 MYL9 MYO1F OXCT1 PAFAH1B3 PARP2 PPP1R13B PSME2
QTMAN RAB27A RC3H2 REEP4 RLBP1 SACK1E SATB1 SLC2A6 SNCA STAMBP STAT5B TAPBPL TGFBR2 TIMELESS TOR1A TRIB3 UBE3B XBP1 ZC2HC1C

Gene list: CPC014 A549 24H-hy-10044-10.0
